furazolidone-3019
Homo sapiens, Harmonizome dataset CMAP Signatures of Differentially Expressed Genes for Small Molecules

Set type: small molecule perturbation
Association: gene-small molecule associations by differential expression of gene following small molecule perturbation
Measurement: gene expression by microarray

Increased expression (97):
ABAT, ACOXL, ADIRF, ADRB1, AFF2, ANG, ASPH, ATP1A2, ATXN3L, BMP7, CALD1, CCDC92, CCNK, CD68, CD7, CD72, CDH10, CDHR5, CELA2A, CHRND, CPN2, CSF1, CSRP3, CYP39A1, DNAJB5,
EGOT, EPHB2, FLJ13224, FOXA1, GAS6, GPR161, H3C1, HESX1, HOXD13, IFNA1, IGSF1, IMPG1, INS, KANSL3, KCNC1, KRT14, LAMA4, LAMB1, LARGE1, LBX1, LEP, LILRA4, LLGL1, MAP9, MFAP5,
MYL11, NCOR2, NIPAL3, NRXN2, OPRPN, OR1A2, PALLD, PEX16, PIWIL1, PLXNB1, PRKCA, PRM2, PRRX2, PTGER3, PTPN21, RALGPS1, RBMY2FP, RCE1, RFPL1, RFX2, RGS4, RGS6, RHBG, RPL7, RPS6KA6,
SCEL, SIRT3, SLC22A1, SLC7A8, SLCO2A1, SOX21, SOX5, SPON1, STK3, STX2, TAPT1, THPO, TLX2, TMPRSS4, TMSB4Y, TRPC2, TRPC3, TRPC7, TSPY1, TTC22, ZFTRAF1, ZNF208

Decreased expression (96):
ABCG2 ADGB ANXA2P3 AP5S1 ARG1 ARHGAP10 ASGR2 BBS1 BIRC3 BTBD18 C8A C8orf44 CACNB4 CCDC69 CCDC71 CHRNA10 CILK1 CISH COPG2IT1 DENND5B DGAT1 DKK2 DOLK DYNC2H1 FHL3
FLRT1 FNBP1L GABRA4 GABRP GABRR2 GBP2 GID4 GPS2 GRIP2 GTF2H2B HCAR3 HOXC10 HOXD10 IFT54 IFT70A LIN7A LINC00260 LTBP2 MAGEH1 MICOS10P1 MRM1 MYBL1 MYH15 N4BP2L2-IT2 NCS1
NEUROD1 NIPAL2 NOD1 PCBP4 PDPR PITX2 PLA2G12A PLA2G7 POM121L2 QSER1 RBFOX1 RBM42 RGS13 RIN1 RNF126P1 RPGRIP1L S100A12 SALL2 SCN10A SCN5A SERINC5 SGMS1 SIT1 SLITRK5 STAG3L4
STAT5A STATH STBD1 SUOX TCHH TIMP2 TRPV1 TRPV2 TSPYL2 TUFT1 UNC13A UNC13B VHL YY2 ZC3H12A ZNF10 ZNF155 ZNF177 ZNF254 ZNF552 ZNF816
